CPC006 HT29 6H-BRD-K01868942-160.0
Homo sapiens, Enrichr library LINCS L1000 Chem Pert

Set type: genes differentially expressed after treatment with a drug or compound
Resource: https://clue.io/

Up-regulated or higher (19):
- ADH5 (alcohol dehydrogenase 5 (class III), chi polypeptide)
- ARL6IP4 (ARF like GTPase 6 interacting protein 4)
- BATF (basic leucine zipper ATF-like transcription factor)
- BLNK (B cell linker)
- CA12 (carbonic anhydrase 12)
- CACNB1 (calcium voltage-gated channel auxiliary subunit beta 1)
- CACYBP (calcyclin binding protein)
- CAPNS1 (calpain small subunit 1)
- CASP6 (caspase 6)
- CBFA2T2 (CBFA2/RUNX1 partner transcriptional co-repressor 2)
- CBLL1 (Cbl proto-oncogene like 1)
- CMPK1 (cytidine/uridine monophosphate kinase 1)
- DSG2 (desmoglein 2)
- HESX1 (HESX homeobox 1)
- NAXD (NAD(P)HX dehydratase)
- NOTCH1 (notch receptor 1)
- OPLAH (5-oxoprolinase, ATP-hydrolysing)
- PLXNA1 (plexin A1)
- SKIC2 (SKI2 subunit of superkiller complex)

Down-regulated or lower (14):
NPBWR2 PMP22 ST3GAL6 ITGB3 PNLIPRP2 ATXN2L PMPCA KCNA2 AMDHD2 IL13RA1 DTX2 EPS8 DYRK2 NR2F6
